Organism: Homo sapiens
Source: Enrichr library RNAseq Automatic GEO Signatures Human
Set type: genes differentially expressed between conditions of a GEO RNA-seq study

Up-regulated or higher (250):
A2M, ABCA13, ABCC13, AC005363.9, AC009022.1, AC026348.1, AC027682.1, AC073410.1, AC074141.1, AC079753.4, AC090498.1, AC112229.1, ACRBP, AFTPH, AKAP9, AL513122.2, AMOTL1, ANKDD1B, ANKRD1, ANKRD20A10P, ANKRD36BP1, AP000769.1, AREG, ARL14, ATOH7,
ATP2C2, ATP6V1B2, BAZ2B, BICDL2, BTG2, BTK, C10orf105, C1orf105, CACNA1S, CALCOCO1, CALHM4, CASP10, CASQ1, CCDC150, CCDC150P1, CCDC174, CCKBR, CD53, CD8A, CELF6, CH17-264B6.3, CHI3L1, CHI3L2, CHMP5, CIMAP3,
CIRSR, CLEC18A, CLEC1B, CNTRL, COL24A1, COLGALT2, CREBRF, CTD-2012J19.2, CTD-2192J16.24, CTSO, CYMP, CYP4Z1, CYP51A1P2, DAAM1, DAPL1, DDO, DDX39BP2, DLG1, DNAJC15, DQX1, DRC5, DRP2, DTNA, EDN1, EPB42,
EPX, ERI2, ERICH5, ESM1, ESRP2, FABP3, FAM197Y3, FAXDC2, FBXO16, FILIP1L, FLG, FOLR1, FOXO4, FRA10AC1, FUT3, FYB1, GATM, GCC2, GCH1, GDNF, GDPD1, GOLGA4, GRAMD2B, GRHL1, HCST,
HENMT1, HLA-DMB, HMGB1P3, HNRNPA1P66, HNRNPCP6, HNRNPH2, HSD17B3, HSD3B1, HSD3B2, HSPB8, HSPD1P7, IGHV4-59, IL5, IL9R, IPCEF1, IRF6, IRF9, ITGA10, ITGA6, ITGB6, JMJD1C, KRT17P7, KRT18P4, KRT8P35, LA16C-306E5.2,
LASP1NB, LGI1, LMOD1, LOXL4, LYPLAL1, MARCHF10, MBNL2, MED15P9, MFNG, MGST3, MISP, MOSPD1, MPP7, MTCO1P11, MTCO2P11, MTND4LP30, MUCL3, MYL4, MYO18B, MYOM1, NBR1, NDUFA3P1, NEK10, NEMF, NMI,
NSRP1P1, NTN4, NUDT7, ODF2L, ODR4, OR10V2P, OR2S1P, OR6E1P, OR7E126P, PADI3, PATJ, PEAR1, PFN4, PIERCE2, PLP1, PMCHL2, PNLIPRP2, PPL, PRMT1P1, PRSS53, PTGS2, PTPRR, PZP2P, RAB6A, RALGPS2,
RALYL, RDH5, RP11-231C18.3, RP11-290L7.3, RP11-339B9.1, RP11-33O4.2, RP11-439L8.2, RP11-443P15.2, RP11-467J12.4, RP11-48B14.1, RP11-745O10.4, RP11-74M13.4, RP11-849F2.10, RP11-874G11.1, RP11-96C23.11, RP5-1087E8.2, RP5-878I13.1, RPL21P119, RPL24P8, RPL34P6, RPL37P6, RPL3P4, RPS17P2, RPS23P10, RPS24P8,
RPS3AP44, RPS3AP49, RRN3, SALL4, SEC13P1, SELENOP, SLAMF8, SLC18A2, SLC23A3, SLC26A3, SLC28A3, SLC39A5, SLC47A1P1, SLC4A9, SLC6A13, SLFN12, SMIM14, SMIM2, SOCS2, SPICE1, SRRM5, STX16-NPEPL1, TAC4, TAS2R19, TAS2R64P,
TASL, TCIM, TLK2P1, TLR9, TMEM87A, TMEM92, TMPRSS5, TP53TG3C, TPM1, TRIM55, TRMT1L, TSPYL2, TSTD1, TTLL13, TXLNB, UBE2F-SCLY, ULK4P2, USP44, VWA7, WASH4P, YIPF6, ZFC3H1, ZFYVE16, ZMYND12, ZNF165

Down-regulated or lower (250):
LAMC3, ALG1L12P, CYP2W1, AJM1, TNRC18, TTYH3, MTCO1P1, NT5M, RP11-106M3.2, POU2F2, LLNLF-173C4.1, RP11-488L18.6, CNN2P9, C1orf226, EMILIN1, RAVER1, SERTM1, KLF16, RP11-995C19.2, ADGB, MAMSTR, ABHD16B, CTIF, LONP1, CYS1,
ACER1, NOS2, RNPS1, HCFC1, SUPT20HL2, RP11-274B21.13, CTD-2550O8.7, RAB25, PATE4, GPI, RNF213, RP11-485M7.1, SEPTIN14P2, FASN, KHSRP, RP11-848G14.5, XYLT1, PHB1P6, SLC12A3, GRPR, RPL26P30, ARHGDIA, COL18A1, RP11-506B6.7, AC145212.2,
PLTP, CDX1, NBPF5P, SEPTIN9, ADGRB2, MFAP4, NACC1, SRGAP3, GPR78, NOTCH1, CACNA1C, CNTFR, CRB2, AL354822.1, NHERF1, ZNF853, DOCK1, E2F2, PHGDH, COL25A1, SPATC1L, RCC1L, MEGF11, RHOT1P2, NPIPB5,
COMTD1, RPS15AP16, URGCP-MRPS24, NOL4L, CCDC57, FPGS, CTBP2P8, PLK1, EIPR1, HMGA1, AC010970.2, FLRT2, CTD-2192J16.22, VN1R1, COL5A1, RPTOR, THBS1, FREM1, OGFOD3, FAR2P4, TMEM201, IGHVII-30-43, RPL23AP20, SV2A, TKT,
VENTXP4, RTN4RL2, PROB1, SLC25A6, ARFRP1, TAF1L, RIMS3, SPATA46, LSS, NPIPB8, AC004893.10, RP11-424C20.2, CENPB, IGHVII-23-1, SLC12A7, EEF1D, RGS4, SNX20, KIF18B, ADISSP, SDC1, RP3-342P20.2, CH507-9B2.4, RP11-1023L17.2, CHRNA1,
ALG1L13P, NT5C1A, GPAA1, RP11-1060J15.5, AC021876.4, TMEM88, QPRT, CD99L2, SLC19A1, FOXK1, COL9A3, ARHGAP19-SLIT1, RP11-798G7.4, KCTD15, CTXN1, HSPBP1, NAA38, MYBL2, CHURC1-FNTB, NKD2, GRIK4, KCNJ4, FOXM1, NODAL, FXYD1,
UHRF1, EP400, EEF2, INCENP, VARS1, LAMTOR4, CGNL1, ATP9A, NOS1AP, RAI1, AC010240.2, IL3RA, TSHZ3, MYT1, PFAS, ULK4P1, ZC3H3, LMNB2, ADGRA2, KCNJ10, NADK, CYP4F22, KDR, TYMS, RPL28,
MED16, PRMT2IP, FOXN3, GLI3, MDS2, RP5-1142J19.2, RP11-378J18.10, ENPP7P1, ABCD1, MIR1915HG, AP1S1, PRKAR1B, MCM5, NPM1P17, HPS1, CICP14, CLN6, RABL6, SPDYE2, HCK, MCM2, DUX4L37, NCOR2, SVEP1, PROKR1,
POLA2, NXN, RASL10B, HCG4P5, CAPN15, ALX4, WDR4, IGFBP4, HSPG2, RP11-231C14.4, TK1, FKBP11, CH507-9B2.1, MAD1L1, POLR2L, DUS3L, AP4M1, FAM86B2, ASIC1, DNAAF5, RNF26, DRC2, CSTL1, SIRPA, ADCY1,
NRM, RP11-162P23.2, GTSE1, ACTG1P14, TBC1D10C, PKNOX2, MYCN, RPSAP70, CDHR5, XRCC3, AL589743.1, RBM14, ATP1A3, ATP7B, LIMD1, DNM1, KCTD12, GLI2, CP, POLD2, NEUROD2, GLI1, MTCO1P40, SLC38A10, AC010642.2

Gene set: Esrp2 Repressed Wilms Tumor GSE154496 1
Study: GSE154496
